Vicriviroc
Homo sapiens, Enrichr library LINCS L1000 Chem Pert Consensus Sigs

Set type: genes differentially expressed after treatment with a drug or compound
Resource: https://maayanlab.cloud/sigcom-lincs/#/Download

Up-regulated or higher (246):
ABHD17A ADAMTS1 ADARB1 ALOX15B ALOX5 ANGPTL4 APLP2 ARNT2 ATP8A1 AURKB AUTS2 BAD BSG C2CD2 C4BPA CACNA2D2 CAMP CAV1 CD37 CD48 CD55 CD70 CD79B CD82 CDC20
CDC25B CDCA4 CEACAM6 CHAC1 CITED2 CKAP4 CKB CNPY3 COCH COL21A1 COL6A2 COL9A2 COLEC12 COMT CREB1 CS CSGALNACT1 CST2 CST6 CST7 CTSC CXCL1 CXCL2 CYB5A DCT
DENND2D DEPTOR DGKD DIPK1A DOCK4 EFEMP1 EFNA5 EGFL6 EHBP1 EIF1AX EIF4H ELANE ENAH EPB41L4B EPHB2 ERBB3 F3 FAM120A FAM13A FKBP11 FKBP1A FKBP4 FOXD1 FST FXYD3
G3BP1 GALNT14 GCHFR GJA1 GNA11 GNAS GNE GNLY GPC3 GPC4 HEATR1 HK2 HLA-C HLA-F HOXD1 ID1 ID3 IDO1 IFI44 IFI44L IFITM1 IFITM2 IFITM3 IGLL1 IKZF1
IL2RB IL2RG IL7R IMP3 INTS1 IPO13 IRF4 IRS2 ITK JCHAIN KCNS3 KLK11 KRT7 LAMP3 LCP1 LDOC1 LEF1 LGR4 LIMCH1 LPCAT1 LRIG1 LSP1 LTF LYST MAGEA10
MAGEA12 MAGEA3 MAGEA6 MAP4K1 MAPKAPK3 MAPKAPK5 MARCO MEIS2 MID1 MLPH MRPS2 MTMR1 MUC16 MZB1 NDNF NLRP2 NR4A2 NUAK1 NVL NXN OAS2 ODC1 OXA1L P3H2 PAEP
PAIP2B PAN2 PAX5 PCNA PKM PLEKHM1 PLS1 POLR2E POMZP3 PON3 POU2AF1 PPARG PRDX2 PRDX4 PRPF4 PRPS2 PRTN3 PSIP1 PSMB8 PTK2B PUDP RAB9A RANBP1 RARRES2 RELB
RGS3 RNF167 RNH1 ROBO1 RRM2 RUNX3 S100A9 SCEL SCGB1A1 SCGB1D2 SCNN1A SCO2 SEMA3A SEMA3C SFRP1 SFTPA2 SFTPB SFTPC SFTPD SHC1 SHROOM2 SLC34A2 SLC39A8 SLPI SMAD7
SMC1A SNRPB SORL1 SPG11 SPIB SPRY4 SPTSSA SSBP2 SSX1 ST6GAL1 STAP2 STC1 STIMATE STK26 STUB1 STXBP6 SYNGR2 TACC3 TCIM TCL1A TENT4A TFF3 TFPI2 TGFBI TGM2
TMEM131L TMEM230 TNC TOP2A TPCN1 TPD52L1 TPSAB1 TPSB2 TRIB2 TSPAN12 TUBA4A UBA1 UBAP2L UBE2C UBE3C VLDLR VRK2 WASF1 WFDC2 WWC3 ZRSR2

Down-regulated or lower (247):
A2M, ABAT, ABCB1, ABCC5, ACKR3, ACOX1, ACYP2, ADGRE1, ADGRE2, AGT, AHNAK, AK4, AKR1B10, ALCAM, ALDOB, ANO1, ANXA1, ANXA5, AQP1, AREG, ARHGEF4, ARMCX6, ASPN, ATP5PD, ATP6V1D,
ATP6V1H, BDH2, BEX1, CCDC90B, CCN2, CD200, CD36, CD93, CDH2, CDS2, CFDP1, CHST15, CLEC11A, CLU, COL2A1, COL3A1, COLEC11, COQ8A, COX7A1, CPQ, CPT1A, CPVL, CRIP1, CSNK2A2, CSTB,
CTSB, CXCL14, CYCS, DDHD2, DDX3Y, DIO2, DKK1, DNAJB6, DNM1L, DOK5, DPYSL3, DRAM1, DSP, DUSP3, E2F2, ECI2, EEF1A2, EFHD1, EGR2, EIF1AY, EIF5, ELOVL2, EMP1, ENPP1, EPCAM,
ESR1, F12, F13A1, F2RL1, FABP3, FERMT2, FGF9, FHL1, GAB2, GABARAPL1, GABARAPL2, GALNT11, GASK1B, GDF15, GLDC, GOLGA8A, GPR183, GPRC5B, GPX2, GRAMD2B, GSTM3, HMGCS1, HNMT, HOMER1, ID4,
IER3, ITGB1BP1, JAG2, JMJD1C, JMJD6, JUND, JUP, KCNE4, KCNJ16, KDM5D, KIF14, KLF6, KLHL27, KRT14, KRT23, KRT5, LAMP5, LAPTM4A, LGALS4, LMO2, LSM5, MAFB, MAPT, MCTP1, MCUR1,
MEF2C, METRN, METTL9, MFAP3L, MFAP5, MGP, MMP7, MMRN1, MSN, MSX1, MXRA5, MYBPC1, MYLK, NCAM1, NCAN, NELL1, NES, NFATC1, NPTX2, NPTXR, NRCAM, NRIP3, OAT, OLFML2B, OXTR,
P2RY14, PBLD, PCCA, PCCB, PCLO, PCSK1N, PCTP, PDE1A, PDGFRL, PDLIM3, PDLIM5, PDP1, PEG3, PHLDA1, PHYH, PI3, PIGP, PLAT, PLSCR4, PNMA1, PPP1R13B, PROM1, PTGER3, PTGIS, PTHLH,
PTX3, RAB29, RABEP2, RGS2, RGS4, RGS5, RIMBP2, RNASE6, RPS4Y1, RRAGC, RRBP1, RUFY3, S100A7, SCG2, SCRG1, SEC62, SELENOP, SEMA6A, SERPINB5, SESN1, SFN, SGCB, SH3GL2, SLC16A5, SLC39A14,
SLC3A1, SMCO4, SORBS1, SORD, SOX9, SPARCL1, SPATA2L, SPINK2, SPOCK1, SPP1, SRC, SRGN, STAR, STAT3, STMN2, STX12, STX3, SYNM, SYT1, TACC1, TAL1, TBC1D9, TBXA2R, TES, TF,
THBS2, TIMM9, TLR4, TM4SF4, TMEM14A, TMEM204, TNFAIP6, TNNT1, TPBG, TPST2, TRAPPC3, TRIM36, TRPS1, TSHR, TSPYL5, TUBB2A, U2AF1, UGDH, VAT1, VNN1, WASHC3, ZNF165
